# GSE198683 1 V 3 DEXAMETHASONE HUMAN

Organism: Homo sapiens
Source: Enrichr library RummaGEO DrugPerturbations 2025
Set type: genes differentially expressed after treatment with a drug or compound
Resource: https://rummageo.com/

Up-regulated or higher (65):
ACAD8, ADRB2, AGAP1, ANKRD36C, BCAR3, CDC42EP1, CDYL, CKAP4, CX3CL1, CXCL1, EIF4A1, ERFE, ERICH1, EXTL3, FCGBP, GK, GPAT4, GRB10, GTPBP2, HM13, HYOU1, IDO1, IER3, KIF21B, KLF4,
LARP1, LCN2, LTAP1, LYN, MAFF, MICAL2, NFE2L1, NFKBIZ, NOMO1, PDZK1IP1, PGCKA1, PITPNC1, PLAT, PLEKHG2, POLR3D, PVR, RGPD1, SH3PXD2B, SLC25A20, SLC39A14, SLC7A5, SLC9A1, SOD2, SPDEF, SRPRA,
STC2, SURF4, SUSD6, SYT1, TBXAS1, TK2, TMC5, TNFSF13, TNS4, TRAF3IP2, TRIB2, VEGFA, YARS1, YKT6, ZC3H12A

Down-regulated or lower (48):
ABRAXAS1 APOBEC3C CAB39L CDKL1 CDKL2 CELF5 CLDN8 CNTLN CRX CTSW DNAJA1 FAM131B FAT3 FBXL13 FXYD2 GPR156 GPR19 GRM1 GRM7 HMGN3 INHBC ITLN1 KCNH4 KCNK2 LMNTD1
LRATD1 LRRC63 MESP2 MT3 NNMT NUDT6 PAPSS1 PCDHGC4 PDCD4 PPP1R42 RIIAD1 S100A5 SCCPDH SERPINA6 SLC51B SMARCA2 SUCNR1 TENT5C TMCO5A TSPAN6 TWIST2 VTCN1 ZDHHC13

Study: GSE198683
